# BRD-K93148720

Organism: Homo sapiens
Source: Harmonizome dataset LINCS L1000 CMAP Chemical Perturbation Consensus Signatures
Set type: small molecule perturbation
Association: gene-small molecule associations by differential expression of gene following small molecule perturbation
Measurement: gene expression by L1000 assay

Increased expression (194):
PPIA, WWOX, TRIB2, HOXD3, SLC14A1, PARD6B, ARG2, EIF2AK3, NKX3-1, TMSB10, CCN5, ZNF606, SLC16A7, PENK, TMPRSS2, DNAH17, PSPH, HSPB8, RPL23A, IL1A, KLK3, S1PR2, HECA, SORBS1, GMPR,
EPHA3, CDH22, FNDC8, TPST1, HOXD10, PDIA2, MAPKBP1, BPGM, CELA2A, JTB, BRDT, TMEM127, INS, FOLR3, CELA2B, KLK2, NDRG1, ZNF165, MANF, CWH43, DSC2, COL16A1, MAOB, CT62, TBP,
PI3, ANPEP, S100A6, LYPD1, MXRA7, HOXB13, RPS18, IFNW1, DNAJB1, RASAL2, ALX3, DOCK4, JAG1, CRISPLD2, CLINT1, HSPA4L, ASB6, HMCES, RAD9A, FIP1L1, GALNT1, RPS15, RBM38, LYPD3, NLRP3,
CRY1, ZNF304, RPL7A, C2orf42, PDCL, TSPYL1, EPB42, ZNF556, WTAP, EIF4EBP2, TKTL1, DUSP9, POU3F4, CHKA, HOXD11, ALAS2, RPL37A, PHLDA2, ZNF468, SKIC2, SOD2, CDS1, ARL4A, TMEM184C, WDR41,
TTC13, ACP3, ENTPD7, LINC02249, STK38, CCDC70, PLLP, PLA2G15, CCDC186, NTRK1, ENDOG, FECH, HOXA1, ARHGEF4, CLCN1, SPATA6, ADRB2, PIWIL2, PDGFRA, KDM2A, GAPVD1, RMC1, ZNF473, SAR1A, COLQ,
FBLN1, GPR135, KIF5C, ROPN1B, USP20, F11R, SH3YL1, CTNND2, CRHR1, SELENBP1, ASTN2, MUC6, ING1, SMIM7, KLRF1, CCPG1, MEIS2, WIPI2, TUSC2, CYTH1, PRF1, ATF7IP2, CBLB, PDE9A, CTRC,
TATDN2, ZC3H12A, CPT2, RPIA, INTS6, AK1, SNIP1, TNFRSF13B, KLK11, SLC9A2, HAND2, PWWP3A, TSSK1B, CLSTN2, ICAM4, POLR2B, NDUFV1, GPD1L, HNMT, PIPOX, ASAP2, CPA1, TRAPPC8, TRIB1, SEPTIN7,
TSKS, CYRIA, ATG2A, PSME4, CHST8, SHCBP1L, SYNM, DECR1, KLK1, ADNP2, CYB5R1, ATMIN, SLC1A5, APOB, TUBB2B, PGM3, CLOCK, COL14A1, DPYSL3

Decreased expression (289):
SCCPDH, ETFA, SERTAD3, NPY6RP, SNRPF, SFTPB, PSMD1, TPX2, DIPK2B, BDH1, OR52A1, OR2C1, GNG13, STK25, EOLA2-DT, PDCD5, FKBP15, H2BC3, PDCD1LG2, TXN, LIMS1, RALB, IFNA4, SLC2A4RG, SFTPC,
CEP41, VPS53, IFNA7, EYA3, F2RL2, TTC22, HOXB7, SNRPE, HOXB2, MAS1, SFTPA2, NAP1L1, MRPL19, RNF39, PSMB6, GRPR, HOXB6, RNF185, EEF1B2, PFN1, ZC3H7B, STARD13, USH1C, NDUFA10, PSMD8,
STX16, GPR52, H2BC14, GPLD1, OR2W1, RPL38, ATIC, SSB, BMX, HOXB5, ZMYND8, GSE1, UGP2, SLIRP, SEPTIN2, TAS2R14, PSMD14, DTYMK, APOBEC1, KPNB1, KRTAP5-8, CCR5, ARHGEF38, EIF2S2, PDAP1,
CNR2, LRRC37A4P, DYNC1I2, KDM8, ANAPC15, CD80, CTSC, LIMD1, CCNP, PDHB, CTNNA3, SSX7, METAP2, MELK, PSMA7, NEU3, CUL4A, PON2, NME1, EIF3M, OR2S2, HLA-F-AS1, DEPDC1B, TUBB2A, ATP5MC2,
LGALS13, GFRA4, FOXD1, PTPN12, HJURP, RFTN1, JAK3, STOML2, ACVR2B-AS1, LAD1, FAM114A1, RPL19, TMPO, JPT2, SLC34A2, TOMM22, PCDHGB5, RPL5, LENEP, RPS27L, RPS17, POM121L2, PTMA, MAGEA10, RSL1D1,
HRH3, MRPL9, HMGB3, CCR2, XRCC5, IFNA6, COMMD9, SYNGR2, KLF8, SDHB, NPM1, MRPS18B, DCHS2, ATP5MC3, PRKG2, MPHOSPH6, PLSCR4, NDUFB3, PEF1, SERPINA1, RARS1, GIGYF2, FLI1, GPA33, MDM4,
SYT2, GDF9, PSMB2, TRIM48, IFNA14, ADAMTS12, XPC, SNRNP40, MRPL17, MPL, INCENP, HILPDA, MC5R, TAS2R7, COL1A1, HHLA1, GABRA1, STARD5, ATP5F1C, MTHFD1, PSMB5, CXCR6, NRBP1, LIMS3, HTR3A,
YWHAH, LCT, CEACAM4, KIR2DL4, MAP3K12, COA4, DNAJC7, SP100, LATS1, CCL18, ACKR2, HAUS5, FAM76A, KMO, FOXN2, RPL36AL, TPI1, ADRA1D, RBMS2, ITGA3, RAI14, OLA1, FOXE3, SRSF7, GTF2H1,
MRPS34, FGF5, LUZP4, C1QBP, FAM124B, DARS1, RPL3, ILKAP, PDCD6, OR7C2, PCBP2, NUP85, DHX38, METTL3, MEFV, OXA1L, RABL6, HOXC11, ADAMTS6, UCKL1, VDAC2, MAGEA12, IFNA21, GABRD, PDE3A,
CDKN1B, PPCS, FGF23, EDA2R, INHBC, RORC, RAB5C, UBA2, SRRM2, CEACAM6, CLEC1A, RAD23B, RBX1, MRPL58, PAQR6, PRDM9, IMMT, SNRPA, GJB4, MTERF4, ABCA4, CENPX, ADRM1, P2RY4, NFE2L3,
TP53I3, COPS6, BFSP2, CNTLN, GPR15, PTENP1, CZIB, ATG7, TSPAN32, HS1BP3, EFCAB14, CTDSP1, IRAK3, NDUFS1, MEX3D, TDRD12, CCT5, MAIP1, OR12D3, KCNC3, ZNF507, CYSLTR2, RBMX, NECAP2, HMGB1,
TGM2, MRPL33, CBLN1, TNS2, GABRA5, IKZF2, APAF1, IFNA10, RBFA, CACNB2, SIT1, FAM13A, HIGD2A, NIPAL2
